7d GF
Rattus norvegicus, Enrichr library TG GATES 2020

Set type: genes differentially expressed in rat or human cells and tissues after a compound
Resource: https://toxico.nibiohn.go.jp/english/

Genes (117):
- Abcb1a (ATP binding cassette subfamily B member 1A)
- Abcc3 (ATP binding cassette subfamily C member 3)
- Acp1 (acid phosphatase 1)
- Acss2 (acyl-CoA synthetase short-chain family member 2)
- Agl (amylo-alpha-1,6-glucosidase and 4-alpha-glucanotransferase)
- Akap8l (A-kinase anchoring protein 8 like)
- Akr1c14 (aldo-keto reductase family 1, member C14)
- Ammecr1l (AMMECR1 like)
- Aopep (aminopeptidase O)
- Apoa4 (apolipoprotein A4)
- App (amyloid beta precursor protein)
- Arhgap26 (Rho GTPase activating protein 26)
- Bmpr2 (bone morphogenetic protein receptor type 2)
- Caprin1 (cell cycle associated protein 1)
- Caprin2 (caprin family member 2)
- Cars2 (cysteinyl-tRNA synthetase 2, mitochondrial)
- Cast (calpastatin)
- Ccnl2 (cyclin L2)
- Cct6a (chaperonin containing TCP1 subunit 6A)
- Cdc73 (cell division cycle 73)
- Cenpw (centromere protein W)
- Chd1l (chromodomain helicase DNA binding protein 1-like)
- Cxcl12 (C-X-C motif chemokine ligand 12)
- Cyp3a18 (cytochrome P450, family 3, subfamily a, polypeptide 18)
- Cyp3a23-3a1 (cytochrome P450, family 3, subfamily a, polypeptide 23-polypeptide 1)
- Dap3 (death associated protein 3)
- Ddhd1 (DDHD domain containing 1)
- Ddx17 (DEAD-box helicase 17)
- Dennd2a (DENN domain containing 2A)
- Dnaaf9 (dynein axonemal assembly factor 9)
- Dtx3l (deltex E3 ubiquitin ligase 3L)
- Fbxo46 (F-box protein 46)
- Fjx1 (four-jointed box kinase 1)
- Fmo5 (flavin containing dimethylaniline monoxygenase 5)
- Foxh1 (forkhead box H1)
- Galnt1 (polypeptide N-acetylgalactosaminyltransferase 1)
- Ggt5 (gamma-glutamyltransferase 5)
- Ghrl (ghrelin and obestatin prepropeptide)
- Glyatl2 (glycine-N-acyltransferase-like 2)
- Gpm6a (glycoprotein m6a)
- Grm8 (glutamate metabotropic receptor 8)
- Grtp1 (growth hormone regulated TBC protein 1)
- Hnrnpa3 (heterogeneous nuclear ribonucleoprotein A3)
- Igtp (interferon gamma induced GTPase)
- Incenp (inner centromere protein)
- Irgm2 (immunity-related GTPase family M member 2)
- Jak1 (Janus kinase 1)
- Klhl24 (kelch-like family member 24)
- Klkb1 (kallikrein B1)
- Kng2 (kininogen 2)
- Lgr4 (leucine-rich repeat-containing G protein-coupled receptor 4)
- Lig4 (DNA ligase 4)
- LOC100912031 (uncharacterized LOC100912031)
- LOC100912093
- LOC102550246 (uncharacterized LOC102550246)
- Lyplal1 (lysophospholipase-like 1)
- Mdm4 (MDM4 regulator of p53)
- Mfap3 (microfibril associated protein 3)
- Mkrn1 (makorin ring finger protein 1)
- Mrap2 (melanocortin 2 receptor accessory protein 2)
- Msl3 (MSL complex subunit 3)
- Mturn (maturin, neural progenitor differentiation regulator homolog)
- Nqo1 (NAD(P)H quinone dehydrogenase 1)
- Nrbp2 (nuclear receptor binding protein 2)
- Pabpn1 (poly(A) binding protein, nuclear 1)
- Parp9 (poly (ADP-ribose) polymerase family, member 9)
- Pbrm1 (polybromo 1)
- Pdcd6ip (programmed cell death 6 interacting protein)
- Pnisr (PNN interacting serine and arginine rich protein)
- Pnn (pinin, desmosome associated protein)
- Prlr (prolactin receptor)
- Prpf39 (pre-mRNA processing factor 39)
- Prrc2c (proline-rich coiled-coil 2C)
- Psmb9 (proteasome 20S subunit beta 9)
- Tep1 (telomerase associated protein 1)
- Ptgr1 (prostaglandin reductase 1)
- Ranbp2 (RAN binding protein 2)
- Rbm26 (RNA binding motif protein 26)
- Rbm39 (RNA binding motif protein 39)
- Rcan2 (regulator of calcineurin 2)
- Reep6 (receptor accessory protein 6)
- Rnf6 (ring finger protein 6)
- RT1-T24-4 (RT1 class I, locus T24, gene 4)
- Sall1 (spalt-like transcription factor 1)
- Scaper (S-phase cyclin A-associated protein in the ER)
- Scd (stearoyl-CoA desaturase)
- Scrn1 (secernin 1)
- Sdc1 (syndecan 1)
- Sfxn1 (sideroflexin 1)
- Sik3 (SIK family kinase 3)
- Slc22a8 (solute carrier family 22 member 8)
- Slc26a8 (solute carrier family 26 member 8)
- Slc4a4 (solute carrier family 4 member 4)
- Slco1a4 (solute carrier organic anion transporter family, member 1a4)
- Spice1 (spindle and centriole associated protein 1)
- Srd5a1 (steroid 5 alpha-reductase 1)
- Stau2 (staufen double-stranded RNA binding protein 2)
- Stx17 (syntaxin 17)
- Sult2a6 (sulfotransferase family 2A, dehydroepiandrosterone (DHEA)-preferring, member 6)
- Sv2b (synaptic vesicle glycoprotein 2b)
- Tasor (transcription activation suppressor)
- Tex264 (testis expressed 264, ER-phagy receptor)
- Thoc2 (THO complex subunit 2)
- Tkfc (triokinase and FMN cyclase)
- Tm7sf2 (transmembrane 7 superfamily member 2)
- Trim25 (tripartite motif-containing 25)
- Trim5 (tripartite motif-containing 5)
- Ugt2a1 (UDP glucuronosyltransferase family 2 member A1)
- Ugt2b1 (UDP glucuronosyltransferase 2 family, polypeptide B1)
- Vars2 (valyl-tRNA synthetase 2, mitochondrial)
- Vav2 (vav guanine nucleotide exchange factor 2)
- Washc4 (WASH complex subunit 4)
- Xrn1 (5'-3' exoribonuclease 1)
- Zcchc7 (zinc finger CCHC-type containing 7)
- Zfp207 (zinc finger protein 207)
- Zfp958l1 (zinc finger protein 958 like 1)
- Zscan26 (zinc finger and SCAN domain containing 26)
